Gene set: BRD-K78596805
Species: Homo sapiens
Database: Harmonizome dataset LINCS L1000 CMAP Chemical Perturbation Consensus Signatures
Set type: small molecule perturbation
Association: gene-small molecule associations by differential expression of gene following small molecule perturbation
Measurement: gene expression by L1000 assay

Increased expression (343):
PPIA, RPL30, RPS23, RPS18, RPL7A, RPL23A, ZNF606, PDE9A, USP20, TMSB10, ANPEP, TPSD1, RPS6KB2, IL36A, ALX3, S100A4, TBKBP1, MROH7, ZBTB7B, RPL41, CCN5, TNFRSF13B, EEF1AKMT2, NKX6-1, RAB11FIP1,
MTHFSD, TSC22D4, KCNH4, ADAMTS2, PBX2P1, RPL21, RPS2, PRRX2, SCNN1B, PPAT, PDXK, STK11, RPLP0, JMJD7, PTGES, DNAH17, FIP1L1, RPL31, FGF6, PNMA3, WWOX, PSKH1, MACROH2A2, RPS4X, CDC14B,
PSCA, RBM17, PDIA5, FANCE, ANXA11, INSRR, RGS14, PDIA2, MAL, PWP2, FNDC8, UPK1B, CCDC134, SMAD6, SIPA1L1, DSE, FAM107A, HEATR6, KRT17, ALDOC, ASAP3, POU3F4, WLS, GPR132, TSSK1B,
ARNT, UNC93B1, TRAPPC10, TMC6, AGPAT2, SKI, C1QL1, OBSCN, SLC22A17, DZANK1, AQP5, CRTC1, PIWIL2, ASIC4, SF3B4, HLX, CRYGC, DNASE1, SYNDIG1, PLXNB1, ELN, SMPD1, OXT, FGF18, TULP1,
MAST3, DCUN1D4, WFDC8, PEX19, PENK, LPCAT3, FCER2, CLDN15, PARP3, MTMR1, SYK, LOX, SLPI, CMPK1, PDCD2, ADAM8, FUT2, RNF141, IL10RB, TGM1, CD22, MPPED1, WWC2, AQP6, LPAR2,
PITX3, SKIC2, EDAR, GNAL, TWIST1, CTAGE9, CYP4F12, RPL37A, EIF4EBP2, EPN1, TNFSF14, GAST, ARTN, SLC16A5, TRPC2, MXRA7, ALOX15, CFD, WDR4, NFIX, SPEF1, CSNK2A1, DUSP9, HROB, LCN1,
SLC22A5, ERMP1, BMPR1A, WDR41, MTOR, GRK1, GFAP, KCNQ4, NBR2, EYA2, RHOBTB3, NTF3, ZNF778, GJC2, TLE6, GRAMD2B, DONSON, SIM2, PPP1R1A, PLCD1, STK3, ILRUN, MEPE, DLX4, TMPRSS2,
TP63, MR1, ITGB2, GRIK5, FZD1, FGR, LSM6, OSBPL11, ADGRB1, RPL39, HOXD10, ZNF276, HEATR1, WNT2B, ERCC2, SCARA3, CDA, AQP1, TBP, NSMF, NOX5, PJA1, ROM1, INE1, RRP1B,
SLC15A2, CYP2A13, PLCB2, RAPGEF3, TATDN2, ID4, RARG, ZNF350, CCS, OXCT2, AGFG2, EXTL3, MDFI, CFL1, PANK2, RPS11, TP73, MYRF, PHKG1, TMA16, DTX2, NKX2-8, RPS13, SLC6A7, ZDHHC13,
KCTD17, COASY, DAAM2, IGFBP3, CYRIB, LRP3, RSPH6A, RWDD2B, ZNF14, PDE1B, GJB5, RECQL5, PRKCB, VAMP4, HOXA1, BACE1, PRB3, CC2D1A, NFIC, CAMK1D, ZNF787, KANK2, S100A2, HDAC3, PDE6G,
ALPP, TCOF1, FAM168B, GOSR1, CACFD1, PLCH2, TRPV4, MDN1, CIDEC, ABCF2, S1PR2, RPL37, ENTR1, KIF2A, PYY2, IL3RA, CENPO, PAX1, PPIL6, TTC4, TRO, KCNK5, RPS27, PRRG3, SMCO4,
DLX6, SH3GL3, ADRB1, TMEM165, CPLANE1, WNT6, OR1F2P, RPS14, RUNX3, PUS3, NAAA, DYRK1B, PDGFA, SLC43A3, WWTR1, LRBA, POLR2B, MNMIP1, TSPYL5, FGFR3, GLTP, MUC6, TRIP6, TMEM47, KLK14,
FAM215A, LGI2, CCDC68, POLD2, STX11, APOA4, NXN, RPS29, GRHL2, AGGF1, SLC6A4, SLC67A1, ZNF35, CDK20, WDHD1, HOXD11, ATP7A, NFKBIL1, FBLN1, DHX34, FKBP6, ADCY3, DYNC2H1, TMPRSS11D, GUCA1B,
GNAT1, SLC18A3, PSD4, MAN2B1, SEPTIN7, MALL, PLPPR3, ADCY7, GRWD1, AKR1C2, CHPF2, COLQ, CBLC, GSDME, FRAS1, TSNAXIP1, DEFA6, IGSF3

Decreased expression (330):
H2BC3 SLC25A38 GRM7 RAPGEF4 CENPM ADRM1 EOLA2-DT H2BC14 HJURP SLC5A4 HNRNPA1 SNRPF OR2W1 BTN1A1 LONRF3 KRTAP4-7 MC2R MYRIP INCENP VPS53 COMMD9 SCCPDH ARMC9 FOXN2 APOBEC1
HECW1 BRD2 ADH6 WRNIP1 ANKRD34C KIAA0408 POLR1D PTEN DNAJC28 PACC1 LRCH1 MDM4 TPX2 ABCC9 CUL3 TMPO AAK1 CTAGE1 POU1F1 NIPSNAP3B TXNRD1 BTG1 TRPC5 SSR2 ZNF263
CLCN5 XKR8 GNRHR GIPC2 SCO2 TBC1D29P CLEC1A CNGB3 HMGB1 MICU1 LOC100130331 ZNF695 SCGB1D1 CXCL10 GLRA1 M6PR SNAP91 FKBP15 SERTAD3 CDH12 ABCD2 GRM5 CCL20 IFNA14 SNRPA1
WDR45B KCNK12 GSTA3 TMEM144 CSF2RB ACE2 LATS1 ETFA MYCT1 FAM114A1 GNG13 NPVF TTPA SCGN ZIC4 ASCL3 SH2B1 SAP30BP TRPC6 RAD51AP1 EIF2B1 YARS2 SLC8A1 GRM6 ATG10
RNF19B KLF8 TMEM176A TRPV1 HMGXB3 GULP1 F2RL2 BMX ITGB1BP2 EIF2D CC2D2B GLA FAM13A ANAPC5 PFN1 SMIM2 PSMD12 ZMYND8 ZNF80 DCHS1 CTSA NDUFA9 KMO DDX3X MPZ
AFF2 ARSL SLC22A11 LIMS1 TPI1 CHML PCDH11X TEX15 FOXE3 SPRYD7 UQCR10 RNF128 GRM8 GSC2 EMCN TRPM3 KCNMB4 FBXL14 ARPC2 DNM3 RERGL PPP1R14D CNR2 DDIT3 RUNX2
RHOB CEP112 KIAA1549L GRM1 MRPL40 PPEF1 GRPR DGKE TLR8 RND1 HAO2 SNRPE CYSLTR2 FBXO4 ZNF710 TRIM48 UBB PSMB6 MRPS11 DDX1 IFFO1 TEX41 NSUN5 HEXA H2AZ1
OGG1 PDHX GPR22 SCN4A CAMTA1 HHIPL2 APIP STK25 FAM76A HNRNPA3P1 GRK3 CXCL11 RELN MGAT4C MRPL22 ABCB1 NAP1L1 LINC00339 MTMR8 ATP5F1B IFNA16 MC5R LGALS13 PSMD9 EDEM2
SLC4A1AP GDF15 ACVR2B-AS1 NXPE3 MARCKSL1 TSBP1 MTMR14 PPP1R12B PLCB4 SNX29P2 TLL1 PPP4R2 SF3A3 ZNF780B DNPEP USP48 DHRS7B CRTAM IDI2-AS1 SIGLEC1 VAMP1 SERPINB1 TAS2R9 PIK3R3 RAVER2
SCIN KRT84 SEC14L4 COX6A1 GTSE1 SEC61G TRPC3 MAST2 THSD7A MRPL4 HIGD2A EGOT GABRA6 NAIP PTTG1 SFTPB BSN SLC12A2 GPATCH2 RIMBP2 PPP2CA MYOZ2 KIF18A GSPT1 FAM50A
IKBKE MRPS15 ANAPC15 PNRC1 CD96 NRXN3 ZNF345 CNOT2 KCNV1 IQCH IFNA5 SH3TC2 GP5 FAIM2 ZCCHC4 GPR19 FRMPD4 ZNF234 HS1BP3 LHPP ADSL SACM1L CUBN SNCG CACNB2
KLHL3 CFAP68 DIAPH3 LONP1 GABRA4 ACSL6 APAF1 PECR HILPDA RIC3 USP3 TACC2 RUNDC3B RAPGEF5 PMFBP1 ZNF550 LETMD1 COMMD4 DNAJC9 SLF2 FOXM1 PSMD1 GZMK CHRNB4 FSHR
NUP85 MPHOSPH9 CXCL9 AJAP1 IL33 CKS2 FAM120C ZMAT5 TAS2R16 SNRNP40 SAFB2 NRIP2 NPBWR2 YJU2 GID8 ZFPM2 FLT1 SLC17A3 EOLA2 CCDC30 NECAP1 CHD2 CNKSR2 EPB41L3 SLC13A1
HAUS5 COL19A1 OR2B2 PIN1 CCR2
